BRD-K79425933_-666_HEPG2_6.0_h_10.0_um
Homo sapiens, Harmonizome dataset LINCS L1000 CMAP Signatures of Differentially Expressed Genes for Small Molecules

Set type: small molecule perturbation
Association: gene-small molecule associations by differential expression of gene following small molecule perturbation
Measurement: gene expression by L1000 assay

Increased expression (49):
MAFF RIN2 IGFBP7 SERPINB2 CITED2 MMP7 F2RL1 CD24 CADM1 ARG2 HSPA8 PPL DUSP5 HOPX ADRB2 NXN DUSP1 EDNRA COL13A1 MLPH VNN1 MYBL1 CEACAM1 SERPINE1 P4HTM
PHLDA1 PDGFC STK39 GOLM1 UBE2D1 SCG5 KIF5C NRIP1 CD55 GLIPR1 SFN TACSTD2 RAB11FIP1 TMC5 THBS1 F2R CCN1 NAV2 SAMD4A CD9 RHOB TM4SF1 ENC1 MYOF

Decreased expression (28):
1060P11.3 AKR1B1 AKR1C1 AKR1C2 AKR1C3 ALDH1L1 CA2 CEBPA CPA3 CYBA ELP5 GRB14 HMGCS2 HOXC6 IGFBP2 IGKC IGL MARCKS NDRG2 PLK1 PUF60 RHOBTB3 S100P SERPINF1 SPON1
TMEM47 VCAM1 WWOX
